# CPC006 SNGM 6H-quinacrine dihydrochloride dihydrate-10.0

Organism: Homo sapiens
Source: Enrichr library LINCS L1000 Chem Pert
Set type: genes differentially expressed after treatment with a drug or compound
Resource: https://clue.io/

Up-regulated or higher (119):
- IDH3A (isocitrate dehydrogenase (NAD(+)) 3 catalytic subunit alpha)
- CLCN4 (Cl-/H+ antiporter 4)
- RBCK1 (RANBP2-type and C3HC4-type zinc finger containing 1)
- KCND3 (potassium voltage-gated channel subfamily D member 3)
- NRXN2 (neurexin 2)
- CYLD (CYLD lysine 63 deubiquitinase)
- EGFR (epidermal growth factor receptor)
- ABCB6 (ATP binding cassette subfamily B member 6 (LAN blood group))
- TBC1D1 (TBC1 domain family member 1)
- DSN1 (DSN1 component of MIS12 kinetochore complex)
- ZNF407 (zinc finger protein 407)
- NEU2 (neuraminidase 2)
- PRRX1 (paired related homeobox 1)
- IFT81 (intraflagellar transport 81)
- NUP42 (nucleoporin 42)
- ZNF195 (zinc finger protein 195)
- MPP3 (MAGUK p55 scaffold protein 3)
- PGGT1B (protein geranylgeranyltransferase type I subunit beta)
- ICAM2 (intercellular adhesion molecule 2)
- P2RY2 (purinergic receptor P2Y2)
- SHTN1 (shootin 1)
- TAF1A (TATA-box binding protein associated factor, RNA polymerase I subunit A)
- TCEA2 (transcription elongation factor A2)
- NPM1 (nucleophosmin 1)
- CD40 (CD40 molecule)
- GAA (alpha glucosidase)
- ARPP19 (cAMP regulated phosphoprotein 19)
- ATOSB (atos homolog B)
- JMJD7 (jumonji domain containing 7)
- CELF2 (CUGBP Elav-like family member 2)
- DPYSL4 (dihydropyrimidinase like 4)
- TM9SF1 (transmembrane 9 superfamily member 1)
- NRCAM (neuronal cell adhesion molecule)
- JAG1 (jagged canonical Notch ligand 1)
- PBX1 (PBX homeobox 1)
- LILRB3 (leukocyte immunoglobulin like receptor B3)
- SOS2 (SOS Ras/Rho guanine nucleotide exchange factor 2)
- KLHL20 (kelch like family member 20)
- PMEPA1 (prostate transmembrane protein, androgen induced 1)
- ASMTL (acetylserotonin O-methyltransferase like)
- COX7B (cytochrome c oxidase subunit 7B)
- LAMP2 (lysosome associated membrane protein 2)
- CD93 (CD93 molecule)
- APRT (adenine phosphoribosyltransferase)
- TAOK2 (TAO kinase 2)
- ITPR1 (inositol 1,4,5-trisphosphate receptor type 1)
- ACTG1 (actin gamma 1)
- SFN (stratifin)
- PTGES (prostaglandin E synthase)
- IFNA2 (interferon alpha 2)
- PPP2R5C (protein phosphatase 2 regulatory subunit B'gamma)
- ZNF512B (zinc finger protein 512B)
- PMP22 (peripheral myelin protein 22)
- GAR1 (GAR1 ribonucleoprotein)
- ETV2 (ETS variant transcription factor 2)
- IFIT2 (interferon induced protein with tetratricopeptide repeats 2)
- DEFB4A (defensin beta 4A)
- NPR2 (natriuretic peptide receptor 2)
- CDK10 (cyclin dependent kinase 10)
- NRG1 (neuregulin 1)
- PGM5 (phosphoglucomutase 5)
- OGFRL1 (opioid growth factor receptor like 1)
- PRR14 (proline rich 14)
- LHCGR (luteinizing hormone/choriogonadotropin receptor)
- ITGB4 (integrin subunit beta 4)
- HSPG2 (heparan sulfate proteoglycan 2)
- HRC (histidine rich calcium binding protein)
- PSORS1C2 (psoriasis susceptibility 1 candidate 2)
- CD163 (CD163 molecule)
- NRSN2 (neurensin 2)
- COLGALT2 (collagen beta(1-O)galactosyltransferase 2)
- COQ8A (coenzyme Q8A)
- VAMP2 (vesicle associated membrane protein 2)
- COX7A2 (cytochrome c oxidase subunit 7A2)
- MEAK7 (MTOR associated protein MEAK7)
- DPF2 (double PHD fingers 2)
- DEFB1 (defensin beta 1)
- DR1 (down-regulator of transcription 1)
- ITGA2 (integrin subunit alpha 2)
- PIGH (phosphatidylinositol glycan anchor biosynthesis class H)
- HAVCR1 (hepatitis A virus cellular receptor 1)
- COPS7B (COP9 signalosome subunit 7B)
- DTNA (dystrobrevin alpha)
- CUL5 (cullin 5)
- HUNK (hormonally up-regulated Neu-associated kinase)
- ITGA2B (integrin subunit alpha 2b)
- ACKR4 (atypical chemokine receptor 4)
- PPP2R5B (protein phosphatase 2 regulatory subunit B'beta)
- BAZ2A (bromodomain adjacent to zinc finger domain 2A)
- ECEL1 (endothelin converting enzyme like 1)
- NPRL3 (NPR3 like, GATOR1 complex subunit)
- C6orf62 (chromosome 6 open reading frame 62)
- ATP8B2 (ATPase phospholipid transporting 8B2)
- PPP2R1B (protein phosphatase 2 scaffold subunit Abeta)
- KLHDC8A (kelch domain containing 8A)
- FKBP1A (FKBP prolyl isomerase 1A)
- BHLHE40 (basic helix-loop-helix family member e40)
- P2RY14 (purinergic receptor P2Y14)
- CCND2 (cyclin D2)
- CSPP1 (centrosome and spindle pole associated protein 1)
- ABR (ABR activator of RhoGEF and GTPase)
- ADAMTS8 (ADAM metallopeptidase with thrombospondin type 1 motif 8)
- SRCAP (Snf2 related CREBBP activator protein)
- ASB4 (ankyrin repeat and SOCS box containing 4)
- ANAPC5 (anaphase promoting complex subunit 5)
- CD24 (CD24 molecule)
- IPO9 (importin 9)
- CTDSP1 (CTD small phosphatase 1)
- IFT20 (intraflagellar transport 20)
- KAZN (kazrin, periplakin interacting protein)
- MAPKBP1 (mitogen-activated protein kinase binding protein 1)
- FTSJ1 (FtsJ RNA 2'-O-methyltransferase 1)
- APOA1 (apolipoprotein A1)
- DNMT1 (DNA methyltransferase 1)
- SFRP1 (secreted frizzled related protein 1)
- RAD50 (RAD50 double strand break repair protein)
- CEP104 (centrosomal protein 104)
- ALOX5AP (arachidonate 5-lipoxygenase activating protein)
- VPS50 (VPS50 subunit of EARP/GARPII complex)

Down-regulated or lower (92):
- ABCA5 (ATP binding cassette subfamily A member 5)
- ABCA6 (ATP binding cassette subfamily A member 6)
- ABHD2 (abhydrolase domain containing 2, acylglycerol lipase)
- ADH5 (alcohol dehydrogenase 5 (class III), chi polypeptide)
- ADM (adrenomedullin)
- ALDH18A1 (aldehyde dehydrogenase 18 family member A1)
- AOX1 (aldehyde oxidase 1)
- AP1M2 (adaptor related protein complex 1 subunit mu 2)
- APMAP (adipocyte plasma membrane associated protein)
- ARID5B (AT-rich interaction domain 5B)
- ARPC2 (actin related protein 2/3 complex subunit 2)
- ASS1 (argininosuccinate synthase 1)
- ATP6V0E1 (ATPase H+ transporting V0 subunit e1)
- ATP6V1D (ATPase H+ transporting V1 subunit D)
- ATXN2L (ataxin 2 like)
- B9D2 (B9 domain containing 2)
- BTC (betacellulin)
- CAMTA1 (calmodulin binding transcription activator 1)
- CCHCR1 (coiled-coil alpha-helical rod protein 1)
- CD28 (CD28 molecule)
- CDK13 (cyclin dependent kinase 13)
- CDK5R1 (cyclin dependent kinase 5 regulatory subunit 1)
- CEP97 (centrosomal protein 97)
- CFLAR (CASP8 and FADD like apoptosis regulator)
- CHP2 (calcineurin like EF-hand protein 2)
- CLN8 (CLN8 transmembrane ER and ERGIC protein)
- CLU (clusterin)
- DBH (dopamine beta-hydroxylase)
- DHDDS (dehydrodolichyl diphosphate synthase subunit)
- DNAH6 (dynein axonemal heavy chain 6)
- DOK4 (docking protein 4)
- DPY19L2P2 (DPY19L2 pseudogene 2)
- DRD1 (dopamine receptor D1)
- DUSP3 (dual specificity phosphatase 3)
- EHD1 (EH domain containing 1)
- ESS2 (ess-2 spliceosome associated protein)
- FADS2 (fatty acid desaturase 2)
- FADS3 (fatty acid desaturase 3)
- FAM149B1 (family with sequence similarity 149 member B1)
- FBXO11 (F-box protein 11)
- GABRA4 (gamma-aminobutyric acid type A receptor subunit alpha4)
- GET1 (guided entry of tail-anchored proteins factor 1)
- GNPDA1 (glucosamine-6-phosphate deaminase 1)
- GRAMD1C (GRAM domain containing 1C)
- GRB10 (growth factor receptor bound protein 10)
- GRID2 (glutamate ionotropic receptor delta type subunit 2)
- GRIN1 (glutamate ionotropic receptor NMDA type subunit 1)
- HCN2 (hyperpolarization activated cyclic nucleotide gated potassium and sodium channel 2)
- HDC (histidine decarboxylase)
- HEBP1 (heme binding protein 1)
- HLF (HLF transcription factor, PAR bZIP family member)
- HLTF (helicase like transcription factor)
- HUWE1 (HECT, UBA and WWE domain containing E3 ubiquitin protein ligase 1)
- JADE2 (jade family PHD finger 2)
- JUN (Jun proto-oncogene, AP-1 transcription factor subunit)
- KIF14 (kinesin family member 14)
- KYAT3 (kynurenine aminotransferase 3)
- LAMB4 (laminin subunit beta 4)
- MAGEB2 (MAGE family member B2)
- MBOAT7 (membrane bound acylglycerophosphatidylinositol O-acyltransferase MBOAT7)
- MICALL1 (MICAL like 1)
- MPC1 (mitochondrial pyruvate carrier 1)
- NALF2 (NALCN channel auxiliary factor 2)
- NOP14-AS1 (NOP14 antisense RNA 1)
- NOSIP (nitric oxide synthase interacting protein)
- NRIP1 (nuclear receptor interacting protein 1)
- OPRM1 (opioid receptor mu 1)
- PLA2G15 (phospholipase A2 group XV)
- PLSCR2 (phospholipid scramblase 2)
- PLSCR4 (phospholipid scramblase 4)
- PLXDC1 (plexin domain containing 1)
- PLXNA1 (plexin A1)
- PRX (periaxin)
- RBM12B (RNA binding motif protein 12B)
- RECK (reversion inducing cysteine rich protein with kazal motifs)
- RGS5 (regulator of G protein signaling 5)
- RREB1 (ras responsive element binding protein 1)
- RUVBL1 (RuvB like AAA ATPase 1)
- SCARB1 (scavenger receptor class B member 1)
- SLC22A1 (solute carrier family 22 member 1)
- SLC26A1 (solute carrier family 26 member 1)
- SLC29A1 (solute carrier family 29 member 1 (Augustine blood group))
- SMNDC1 (survival motor neuron domain containing 1)
- SOX11 (SRY-box transcription factor 11)
- SPAG7 (sperm associated antigen 7)
- SPP1 (secreted phosphoprotein 1)
- SQOR (sulfide quinone oxidoreductase)
- TATDN2 (TatD DNase domain containing 2)
- TMEM230 (transmembrane protein 230)
- TMT1A (thiol methyltransferase 1A)
- ZMYM2 (zinc finger MYM-type containing 2)
- ZNF586 (zinc finger protein 586)
